Organism: Homo sapiens
Source: Enrichr library TF-LOF Expression from GEO
Set type: genes differentially expressed after knockdown, knockout, mutation or overexpression of the named gene
Resource: http://www.ncbi.nlm.nih.gov/geo/

Up-regulated or higher (125):
- WBP4 (WW domain binding protein 4)
- C19orf48P (chromosome 19 open reading frame 48, pseudogene)
- ORAI2 (ORAI calcium release-activated calcium modulator 2)
- BF514363
- AK000024
- CLMN (calmin)
- CFB (complement factor B)
- GMPS (guanosine monophosphate synthase)
- HACL1 (2-hydroxyacyl-CoA lyase 1)
- SLC25A13 (solute carrier family 25 member 13)
- KCNJ11 (potassium inwardly rectifying channel subfamily J member 11)
- PAWR (pro-apoptotic WT1 regulator)
- PHYH (phytanoyl-CoA 2-hydroxylase)
- MIR7-3HG (MIR7-3 host gene)
- INPP1 (inositol polyphosphate-1-phosphatase)
- MTBP (MDM2 binding protein)
- ZNF492 (zinc finger protein 492)
- GCNT2 (glucosaminyl (N-acetyl) transferase 2 (I blood group))
- PACC1 (proton activated chloride channel 1)
- ANO2 (anoctamin 2)
- HLA-DOB (major histocompatibility complex, class II, DO beta)
- LHFPL4 (LHFPL tetraspan subfamily member 4)
- WFDC8 (WAP four-disulfide core domain 8)
- 243568_AT
- SNORD114-3 (small nucleolar RNA, C/D box 114-3)
- BC036426
- AK023121
- HMGA2 (high mobility group AT-hook 2)
- 237104_AT
- OSBPL7 (oxysterol binding protein like 7)
- BCAN (brevican)
- CCT6A (chaperonin containing TCP1 subunit 6A)
- IQCH (IQ motif containing H)
- PPP1R3D (protein phosphatase 1 regulatory subunit 3D)
- DNAJB2 (DnaJ heat shock protein family (Hsp40) member B2)
- SEC23IP (SEC23 interacting protein)
- BE222908
- PRDX2 (peroxiredoxin 2)
- DRC9 (dynein regulatory complex subunit 9)
- PLLP (plasmolipin)
- LACC1 (laccase domain multifunctional purine nucleosidase 1)
- RSPH10B2 (radial spoke head 10 homolog B2)
- DIPK1A (divergent protein kinase domain 1A)
- 217191_X_AT
- IL20RA (interleukin 20 receptor subunit alpha)
- LSM3 (LSM3 homolog, U6 small nuclear RNA and mRNA degradation associated)
- LRP8 (LDL receptor related protein 8)
- AURKB (aurora kinase B)
- FSCN1 (fascin actin-bundling protein 1)
- RCOR3 (REST corepressor 3)
- BLTP1 (bridge-like lipid transfer protein family member 1)
- NR3C1 (nuclear receptor subfamily 3 group C member 1)
- WNT2B (Wnt family member 2B)
- SMIM3 (small integral membrane protein 3)
- SLCO4C1 (solute carrier organic anion transporter family member 4C1)
- 239866_AT
- ITPR3 (inositol 1,4,5-trisphosphate receptor type 3)
- FANCB (FA complementation group B)
- CCT2 (chaperonin containing TCP1 subunit 2)
- 242802_X_AT
- AW663447
- SEC62 (SEC62 preprotein translocation factor)
- SENP3 (SUMO specific peptidase 3)
- TEAD2 (TEA domain transcription factor 2)
- LINC00309 (long independently transcribed non-coding RNA 309)
- PPM1B (protein phosphatase, Mg2+/Mn2+ dependent 1B)
- FAM181B (family with sequence similarity 181 member B)
- SIGLEC7 (sialic acid binding Ig like lectin 7)
- BC025982
- SSU72 (SSU72 homolog, RNA polymerase II CTD phosphatase)
- NUDT19 (nudix hydrolase 19)
- SYNDIG1 (synapse differentiation inducing 1)
- TMEM33 (transmembrane protein 33)
- METTL2A (methyltransferase 2A, tRNA N3-cytidine)
- SLC2A5 (solute carrier family 2 member 5)
- PTGER3 (prostaglandin E receptor 3)
- TEAD1 (TEA domain transcription factor 1)
- MAT2A (methionine adenosyltransferase 2A)
- RPL3 (ribosomal protein L3)
- RTEL1 (regulator of telomere elongation helicase 1)
- ABLIM2 (actin binding LIM protein family member 2)
- MAP1B (microtubule associated protein 1B)
- SASH3 (SAM and SH3 domain containing 3)
- KIZ (kizuna centrosomal protein)
- MOXD1 (monooxygenase DBH like 1)
- TAF6 (TATA-box binding protein associated factor 6)
- AK097780
- ZDHHC13 (zDHHC palmitoyltransferase 13)
- KRTAP2-1 (keratin associated protein 2-1)
- CLIC4 (CLIC family member 4)
- CERS5 (ceramide synthase 5)
- LOC728485
- NHSL1 (NHS like 1)
- SLC43A3 (solute carrier family 43 member 3)
- GPT2 (glutamic--pyruvic transaminase 2)
- SH3PXD2A (SH3 and PX domains 2A)
- HNRNPA1 (heterogeneous nuclear ribonucleoprotein A1)
- PIGV (phosphatidylinositol glycan anchor biosynthesis class V)
- ARHGDIA (Rho GDP dissociation inhibitor alpha)
- SYT4 (synaptotagmin 4)
- PGK1 (phosphoglycerate kinase 1)
- CAPZA3 (capping actin protein of muscle Z-line subunit alpha 3)
- PLEKHG4 (pleckstrin homology and RhoGEF domain containing G4)
- AI200546
- DICER1-AS1 (DICER1 antisense RNA 1)
- DHX34 (DExH-box helicase 34)
- TM9SF3 (transmembrane 9 superfamily member 3)
- COL5A2 (collagen type V alpha 2 chain)
- RNASEH2B (ribonuclease H2 subunit B)
- CYP2R1 (cytochrome P450 family 2 subfamily R member 1)
- IWS1 (interacts with SUPT6H, CTD assembly factor 1)
- CA442689
- TJP3 (tight junction protein 3)
- RUVBL1 (RuvB like AAA ATPase 1)
- KANSL1L (KAT8 regulatory NSL complex subunit 1 like)
- UXS1 (UDP-glucuronate decarboxylase 1)
- PNRC2 (proline rich nuclear receptor coactivator 2)
- KASH5 (KASH domain containing 5)
- CHMP1A (charged multivesicular body protein 1A)
- Y13187
- AW628605
- FAM91A1 (family with sequence similarity 91 member A1)
- MRPL9 (mitochondrial ribosomal protein L9)
- SLC25A6 (solute carrier family 25 member 6)
- HDC (histidine decarboxylase)

Down-regulated or lower (13):
AF116709 AGAP2 BC035326 BC036312 BE463930 CALML3 DDX51 DIRAS1 RNASET2 SLC4A3 SURF1 SUSD3 TRD

Gene list: wt1 17088532 huvec lof human gpl570 gds2010
Study: GDS2010
